Screen: Cell-essential genes in BHY
Species: Homo sapiens
Database: BioGRID ORCS
Description: Genes with a Scaled Bayesian Factor (BF) greater than 0 were identified as fitness genes (hits) for this cell line in this CRISPR screen. The modified BAGEL analysis computed gene-level BFs by the sgRNAs by averaging them instead of summing them. A 5% FDR threshold was used.
Cells: BHY (Oral Squamous Cell Carcinoma Cell Line)
Setup: Timecourse, 14 Days
Phenotype: cell proliferation
Library: Human CRISPR Library v.1.1 (CRISPRn, knockout, Cas9)
Format: Pool, negative selection
Genes scored: 17995
Analysis: BAGEL
Hit criterion: Score.1 (Bayes Factor) > 0.0
Study: Behan FM (2019), PMID 30971826

Hits (1474):
XAB2, WDR43, VPS4A, VPS25, UBL5, UBA52, POLR1F, TRAPPC3, TOP2A, TICRR, THOC2, SRP54, SNRPG, SNRPF, SNRPE, SNRPD3, SNRPD1, SNRPA1, SNRNP200, SMU1, SF3B5, SF3B3, SF3B6, SF3A3, SF1,
SEC61A1, SBDS, SARS1, RUVBL2, RTF2, RSL24D1, RRM1, RPSA, RPS8, RPS7, RPS4X, RPS29, RPS28, RPS23, RPS20, RPS19, RPS15A, RPS15, RPS14, RPS12, RPS11, RPL5, RPL38, RPL37A, RPL34,
RPL32, RPL31, RPL26, RPL23, RPL19, RPL18A, RPL15, RPL13, RPL11, RPA1, RGPD6, RAN, PSMC2, PSMB3, PSMA6, PSMA3, PSMA2, PRPF38A, PRPF19, PRELID1, PPWD1, POLR3B, POLR2K, POLR2G, POLR2C,
POLR2B, POLR2A, POLD1, PMPCB, PLK1, PHF5A, PHB2, PHB1, NUTF2, NPIPA5, SNU13, NEDD8, NCBP2, NARS1, MED11, MAK16, MAGOH, MAD2L1, LSM3, LSM2, LRR1, LONP1, KIF23, KIF11, IMP3,
HSPA9, H2BC7, GSPT1, GINS4, GINS2, FAM86B1, ERH, EIF3B, EFTUD2, DTL, DHDDS, DAD1, CRKL, COPB2, CKAP5, CDK1, CDC27, CCT6A, BIRC5, BCL2L2-PABPN1, BANF1, AURKB, ATP6V1C1, ATP6V1B2, ATP6V0D1,
ATP6V0C, ARIH1, ALG1L1P, ALG1, ABCE1, RPL3, ANAPC10, DDX56, PKMYT1, EGFR, CPSF3, RPL30, SPC24, YRDC, UBE2I, MFAP1, CSE1L, RPS21, EIF3A, TRAPPC8, CDT1, PSMB6, LSM5, DARS1, RPL24,
PRELID3B, PSMD12, GTPBP4, GRB2, ATP6V1A, VCP, INTS9, CWC22, NSL1, RACK1, NUP93, FARSB, WDR33, SPOUT1, EEF1A1, ANAPC1, NOP58, CIAO3, SRP19, ARL2, MED4, SUPT5H, EIF4A3, COPZ1, COPS5,
HINFP, ESPL1, SF3B1, CTDP1, UPF2, YJU2, RPA3, AARS1, PSMD11, HMGCS1, CCT8, COPS2, SRSF3, CCNK, ACTR10, HNRNPK, RPL6, CENPK, RPL36, EIF4E, LCE1E, SPC25, RPL21, PPAN, NAA15,
DDX54, PUF60, PRPF31, NSF, RPS3, UBTF, MDN1, SRSF2, IARS1, RPL7, CCT3, POLR1B, HEATR1, UTP4, INTS11, PSMA1, KIF18A, KCMF1, KANSL2, METTL16, COPB1, RPL12, RAB18, RPL10A, RRN3,
BUB3, UBE2M, CDC16, KIN, ALG11, CDC7, RACGAP1, POLR3A, RCC1, PAFAH1B1, EIF3F, RPL17, PCNA, GGPS1, IDH3A, PSMB4, CTCF, RPP38, NIFK, H3C13, CLP1, KAT8, MED6, DTYMK, PPP2CA,
TBC1D3F, TRAPPC1, XRCC6, RPL8, GPN2, RHEB, HAUS1, PSMC4, GTF2B, U2AF1, PSMD6, WDR75, HNRNPL, YAP1, COPG1, RPS16, MIS12, PSMB5, ABCB7, PSMA5, ISCU, SCD, NOP16, SUPT16H, NUBP1,
SKIC8, SF3B2, POLR2F, YARS1, RANGAP1, USP5, RBM14, PSMD3, COPS6, NVL, ACTL6A, EEF2, GINS1, RPA2, U2AF2, PRPF8, NUDT21, PSMB2, NAPG, RPAP1, RSL1D1, LSM7, GTF2E2, SDAD1, POLR2H,
SART3, RAD51, RPL27A, RPS5, PSMC3, NAA38, EFL1, SCFD1, PGGT1B, CRNKL1, H2BC3, PCYT1A, LUC7L3, AQR, COPS4, MCM7, SUPT6H, NUF2, SF3B4, SRBD1, PPIL2, PNO1, ECD, VARS1, MTREX,
TRMT112, CENPN, KANSL3, SAP30BP, CENPW, NCBP1, SRSF7, NAPA, TOP3A, USP39, TANGO6, SS18L2, PRIM1, CPSF6, MYC, USPL1, COPS8, MAT2A, LSM4, WEE1, CDK9, EPRS1, ATP6V0E1, QARS1, PRC1,
VPS28, DUT, ELOB, SDE2, SACM1L, EMC7, TOPBP1, MCM2, SRSF1, ORC6, ELAC2, SMC1A, STX18, RBMX, STXBP3, GMPPB, TSR2, UPF1, GFPT1, NUP160, RBM39, ERCC3, DONSON, DYNC1I2, SNW1,
CLTC, UXT, H2AC14, TAF6, GNL3, MARS1, PSMD2, CHAF1B, EIF3I, PAM16, CENPM, PAK1IP1, COPE, PRPF4, RBM17, MED20, NOL10, BRF2, PFDN2, ATP6V1E1, LARS1, MTBP, EIF2B2, RRM2, PTPN23,
PKN2, TUBB, RPS18, NIP7, RBX1, DDOST, PLK4, IGBP1, CCNA2, TSLIG1, PNPT1, BUD31, CDC23, EIF2B4, ATP5F1A, EIF2B5, HYPK, DBR1, PSMB1, NUP88, POLR3H, DDX49, TTC1, KPNB1, CDK7,
DDX18, RBBP4, FBXO5, PPP1R8, DNAJA3, RPL13A, PSMA7, HAUS4, TRNT1, EIF3D, POLR3E, MYH9, VMP1, GPN1, BCL2L1, RINT1, CHEK1, LAS1L, DDX47, EXOSC6, CDC123, EIF2S3, WDR77, TRAPPC11, CPSF2,
PRPF38B, CDC45, SNRNP27, SEC61G, TXNL4A, UTP20, SSU72, RPLP1, POLR2I, DDB1, AFG3L2, COPA, YKT6, RPS27A, CCT2, POLR2D, DNM2, CHMP2A, NAA50, GARS1, TBC1D20, POLR2E, GOSR2, PPIL4, NDUFC2-KCTD14,
AMY1B, PSMB7, SPCS3, INTS4, SNRNP25, SNRNP70, SNF8, POMP, RPL18, TUT1, BUD23, TTK, SNRPD2, SKP1, SF3A1, RUVBL1, RPS9, RPL14, DDX59, NUP133, KRR1, SF3A2, SMC4, AAMP, CARS1,
PPP2R1A, KRTAP5-10, ETF1, ANAPC4, PSMC6, WDR3, PPP1R7, SEC13, ARCN1, POLR3K, UROD, PSMD14, EIF1, DDX10, MED14, DMAP1, TONSL, TRAPPC2, DDX6, RPP25L, POP1, RRP9, LYRM4, BCAS2, DHX37,
RFC4, ACO2, FBL, PCBP1, RAC1, FARSA, NPLOC4, TUBG1, INTS2, GTF2E1, SEM1, POP7, ANKLE2, OPA1, CDC5L, MED31, MCM3AP, ARHGEF7, GTF2A2, PSMA4, PPP1CB, CDC42, INTS8, GMPS, OGT,
RPF2, ZCCHC9, SPDL1, UBA2, TUBA1C, URI1, UFD1, PRPF40A, RBM22, LAMTOR3, ZNF407, ZC3H18, UBA1, MCM6, EIF2S1, POLR2L, RPS24, CNOT3, DDX20, DHX16, RPS13, ZNF705D, CDC20, SETD1A, AMD1,
TUBGCP4, TSG101, RPL4, H2BC9, ATP6V1D, NKAP, PPP1R12A, INO80, CFAP298, PSMD1, ERVW-1, PWP2, CHCHD4, NEDD1, PTPN11, H2BC4, SYMPK, NUP85, MEPCE, KARS1, GABPA, TPR, RPP21, SLU7, RPLP2,
HAUS3, RIOK1, POLE2, WDR82, UTP25, PTPN1, SFPQ, BUB1, CDC37, SKA1, MED17, NOP56, RFC5, TAF1B, NRF1, ZPR1, PMF1, ABT1, PDCD7, VPS18, SNAPC1, CRCP, DKC1, RAD17, STX4,
TUBA1B, GPS1, DHX15, POLR1C, JUNB, CCNH, BCCIP, RFC3, MPHOSPH10, ACTR2, RAD21, XRCC5, GOLGA6A, HCFC1, ATP6AP2, KRTAP9-4, DBF4, PMPCA, PES1, MZT1, ARMC7, SSB, CEBPZ, INTS6, RRP15,
SNAPC4, CSNK1A1, PRMT5, ZBTB11, HAUS7, SLC25A38, CENPC, NAT10, TRIAP1, ARF4, TPX2, BMS1, YBX1, PLGLB2, SAE1, RABGGTB, CCT7, SIN3A, POP4, ANAPC2, EIF1AX, EIF2B3, SCAP, ELL, ELOC,
TARS1, DHX9, FCF1, SRRT, SMC3, BNIP1, TMEM183A, MED28, PSMG4, CCDC51, TTC27, SMC6, MT1E, DHFR2, H2AC17, VIRMA, RIOK2, RPL28, NSA2, CDC73, INCENP, ATP1A1, ZNG1C, RPP14, KNL1,
RPL27, ATP6AP1, TOMM22, CDK11A, NOC2L, INTS7, PGD, PCID2, CHMP6, LCE1F, FNTA, POLD2, GRPEL1, HNRNPM, SDHC, MTPAP, GPKOW, PFDN1, POLR3C, NUS1, ACTR6, YIPF5, THOC1, SENP6, NSMCE2,
RNF103-CHMP3, RPS6, KRTAP5-6, EIF3C, DPH3, TRAPPC2L, UBE2V1, RNMT, TBL1XR1, POLA1, RRP1, UFC1, EIF3CL, ATP2A2, EXOSC9, LCE1A, SLC9B1, POLA2, SON, ELP3, THAP5, BET1, AK6, NUP205, RPL7A,
METAP1, SNRPB, RARS1, IMP4, MASTL, NGDN, AP2S1, NUP54, NBAS, MED30, CENPE, FUBP1, CACTIN, DNAJC17, RBBP6, UTP11, WDR70, MAX, NMD3, MRPL34, PGAM4, TIPARP, ATP5MG, HNRNPC, RPL22,
PHAX, ALYREF, RNF20, KRTAP5-1, INTS3, THOC7, KIF14, GUK1, HMGCR, RPL7L1, CLNS1A, WDR7, CDK6, POP5, UBE2L3, ATP6V1G1, DYNC1H1, CIAO1, SNRNP35, MAD2L2, BANP, SRP68, SBNO1, YAE1, TOMM40,
HSPA8, SRP9, DHX36, RCL1, FBXW11, DCTN6, TAF1C, SAP18, FKBP1A, CSTF3, KRTAP4-11, RNF113A, TIMELESS, BRD4, BUB1B, RPL23A, NOC4L, TIPIN, WDR18, UBAP1, ATP5F1C, TARDBP, EXOSC2, MTOR, INTS10,
ORC1, PMF1-BGLAP, DNAAF10, ADSS2, DYNLRB1, TAF1A, POLE, BOLA3, SSRP1, RRP12, PDCD11, SMNDC1, DHX8, RPLP0, ERCC2, SMG1, PSMD4, POLR3F, HSCB, BOP1, SMC2, DSN1, PDRG1, TIMM44, ABCF1,
MARK2, LTV1, PDPK1, PRMT1, LTO1, VHL, ATP6V1F, NAA10, CHAF1A, RNGTT, CEP55, EXOSC7, TFDP1, TRAPPC5, GTF3C1, U2SURP, NAA20, TRAPPC13, GEMIN8, RPL36A, VPS53, ALG5, RPL35A, MCPH1, OGDH,
STAMBP, PAF1, NFS1, RBBP8, KRTAP5-11, CUL3, RBM8A, MAP2K4, SPRTN, AKIRIN2, NUP43, PHGR1, NOPCHAP1, THAP1, TAF12, SC5D, IFITM3, PRPF6, RRAGA, ATP6V1H, SOD1, BYSL, ZWINT, KRTAP5-3, TP53RK,
FTH1, RPS2, MCM5, NOL6, SGO1, NLE1, PREB, EIF2S2, RBM25, EXOSC3, ISY1, PABPN1, IPO13, AFG2A, SYS1, KRTAP4-2, CINP, TFIP11, MED26, TMA16, MED22, NUP62, RBMXL1, CNOT7, INTS12,
ACTR1A, UBE2C, INO80B, ATR, PPP4C, SMS, RPL35, NOL9, SKP2, UTP15, LGALS9C, TFRC, MMS19, ILF2, ACTB, TERF1, CHMP4B, PISD, SLC4A7, ZNG1A, POTEI, PPP1R2, PYROXD1, GTF3C2, RBM19,
RAB6A, CCT4, TIMM13, DNAJC8, PSMD13, WBP1, WDR5, TBCD, ILF3, ARGLU1, UBE2D3, GEMIN5, PSMG3, NDUFB3, NDC80, TAF10, NSMCE3, USP17L5, EXOSC4, BRF1, LSM6, NACA, URB2, INTS15, SRCAP,
GNL2, TRRAP, ZNF511, WDR12, PPP3CB, MRPL45, RAE1, MBTPS1, YWHAE, NUP214, ATP5PO, UBB, IARS2, AP2M1, RMP64, H2BC15, UQCRC2, CENPI, HSP90B1, GBF1, SLC39A7, EIF1AD, TRPM7, NCAPD2, SUGT1,
DNTTIP2, ITGB1, TNPO3, RGS13, TCP1, TBCA, RNPS1, RMP24, HTATSF1, MCRS1, COX17, ICE2, TLK2, PCBP2, HAUS6, DOCK5, STRAP, 729574, RPP30, FSAF1, PPP2R3C, ARPP19, TUBGCP5, ATP5PD, ATP6V0B,
NHP2, GABPB1, EIF5, IER3IP1, POLR1A, ZC3H8, THOC5, MCM3, HEPN1, HAPLN2, TRIM49D1, PLRG1, EWSR1, TOP1, DSCR4, SLC25A3, RBBP5, NUDC, HNRNPU, CCT5, ATP5F1D, COG3, EIF3G, AATF, CAND1,
PSMC1, ENY2, SUPV3L1, NELFCD, USP37, VMA22, NPAT, POLD3, PPP1R11, MRPS21, PRAMEF6, RFT1, ELP1, PWP1, RPAIN, MED21, EXOC1, INTS5, CTR9, LIN52, DENR, CEP290, RPF1, NAA25, LIN9,
ZNF492, AKTIP, RALBP1, CHMP3, EIF5A, RBM18, ALG2, C12orf75, SART1, VBP1, ASCC3, CDC6, PPP1R10, BCAP31, CTNNBL1, CIAO2B, NOL8, FIP1L1, CNOT1, EIF4E2, MAD2L1BP, RAMAC, PYURF, XRN2, SRSF11,
NFYC, COX19, LLPH, ZBTB17, GTF2F1, IDI1, SPDYE1, ZBED11, ZMAT2, EIF5B, MCM4, POLR2M, NDUFB9, ELP4, FCGR1BP, WBP11, SKA2, RBM42, ACTR3, FDX2, RRS1, SNUPN, MAP1LC3B, FRG2C, PFDN6,
CHERP, STAG2, NOL7, MED27, MED29, ING3, CAB39, NRDC, PTMS, INTS1, FAM32A, KRTAP12-4, PSMG2, UBE2H, HAUS8, DDX41, CENPT, RFC2, PITRM1, GOLT1B, UTP14A, RBMX2, TRMT5, ANAPC11, EAF1,
AHCTF1, ATP5PF, GTF2A1, DDX23, OXA1L, H2AC16, CMC1, SRP72, CD86, RCOR2, HMGA1, PSMG1, DUXA, ANAPC5, MED7, PPP1CA, BNIP3, NOP14, NRDE2, THOC3, NIT2, FAR2, C19orf25, COX7B, ISG20L2,
KRTAP19-6, RPTOR, UGP2, URM1, RPN1, MLX, SRPRA, SLBP, MRPS5, SINHCAF, FCGR1A, SKA3, MFN2, SUCLA2, HARS1, RRAGC, TM2D2, ZNF486, DAP, USP7, RPAP3, CD8B, NCK1, APOOL, PELO,
LIAS, PNN, SHLD1, NCAPG, DPAGT1, DDX52, DCTN4, KPNA4, H2BC11, USP8, EBPL, HAUS5, WARS1, BAK1, SRRM1, ACLY, IK, TMEM167A, GPN3, MRPL36, NUBP2, MYBBP1A, FAM133B, EIF6, PTAR1,
SMC5, PIK3C3, PRPF18, WDHD1, NOP9, EMC3, ANKRD36, MCM10, PRPF3, CTU1, NELFB, FOSL1, RPL39L, SLC2A1, PTK2, RBSN, MED10, CAPZB, DCUN1D4, COX6C, ARL1, GCSH, MT1H, PPP2R2A, TUBGCP2,
ZNF431, VPS50, H3C14, UQCR11, EXOSC8, PSMD8, PARL, TMEM258, EIF3E, MTRF1L, GGTLC1, H2AC12, RAB14, GNL3L, USE1, ARPC4, RPS10, CHCHD3, EXTL2, SNRNP40, INTS14, ZNF85, DEFB103A, DAP3, CD3D,
YPEL5, MT1B, RSPH9, IQCB1, PTP4A1, DDX27, AKR1B15, H2AJ, NUFIP1, GSK3B, WNK1, DDX51, XPO1, CLSPN, SMARCE1, BTAF1, SRSF10, DCTN2, ZNF705G, ESS2, BACC1, VCL, PAICS, VMA21, MED18,
LCE3D, MTERF3, ACSL3, CDC40, CCDC59, CDCA5, TXNL4B, ATP5PB, NOP10, AGRP, GEMIN4, RRP36, LSG1, UBE2NL, SAMM50, FITM2, GFER, NDUFS8, NUP50, CHMP5, EXOSC5, CASP3, HSPA5, ZNF236, SLC35B1,
BORA, CMPK1, GINS3, DIS3, KRT3, NRBP1, GEMIN7, TXN, DDX46, CAMSAP2, GYPE, FAM91A1, MRPL10, MMS22L, URB1, KCNJ9, LGALS9, RPN2, ISCA1, EEF1B2, PDAP1, ZMAT5, GOT2, ECT2, CIAPIN1,
SNAP23, MCTS1, TYMS, HSPE1, TUBG2, METTL15, NUP153, GTSE1, RAD51C, SCGB1C1, PA2G4, CMIP, HJURP, CHMP1B, SMG7, LIN28A, RAPGEF1, KCTD10, ZNF212, BCLAF1, EIF3H, TMED10, PRAMEF5, VNN2, MRPS33,
DEFB121, PTTG1, PNISR, LDHA, MLST8, WTAP, SAFB, SLC19A2, ADH5, NUP107, PPP4R3A, PPIE, ISCA2, MIX23, PERP, KISS1, WAPL, WDR36, LMO7DN, H2BC8, LIMS3, PRPF39, TP63, TMEM242, SURF6,
LAMTOR2, DNAJB6, TFAM, GEMIN6, CIT, GTF2H5, CAAP1, SVBP, NDUFAF2, NAE1, UCHL5, UTP6, CYLD, H2BC13, XRN1, SEH1L, H2AC6, NOA1, ZNF830, TTC19, CD48, ZFP36L1, KRTAP5-5, H3C1, RCOR1,
SCG5, HIBCH, NCAPH, MRPS18A, RPP40, GPR176, SUPT4H1, CCDC174, FAM133A, NDUFS5, CNOT2, HORMAD2, STAM, NDUFA1, CNOT9, BDP1, MRPS22, ZNF559, RFC1, COQ2, PIGW, PLA2G10, KIF20A, CKS2, GGTLC2,
PAPOLA, EEF1G, FNDC7, ACTG1, PPA1, H2AC4, AURKA, EMC4, KIF4A, POLR1H, XAGE3, H3-4, MTIF2, HSFY1, CPSF1, SUGP1, CARS2, ZNF285, ORC4, TUBGCP3, POLR1D, DEFB129, REV3L, PSMD7
